# Solid Cystic Nervous Hemangioblastomas GSE148216 1

Organism: Homo sapiens
Source: Enrichr library RNAseq Automatic GEO Signatures Human
Set type: genes differentially expressed between conditions of a GEO RNA-seq study

Up-regulated or higher (250):
KNDC1, SNAP91, NMNAT2, RAC3, PPIP5K1, KIAA1614, SRRM4, ZNF521, SH3GL2, CAMKK1, CADM3, SLC25A22, PAX6, LINC02693, SULT4A1, SYBU, ZNF663P, FLCN, SLC22A31, BICDL1, SOCS7, ZIC2, PIP5K1B, CCDC85C, TMEM178A,
MTCL2, GATM, LKAAEAR1, NRXN3, ZIC1, MAPK4, KCP, ARPP21, MAB21L1, SCN2B, MYT1, BMERB1, JPH4, MAST1, TMEM163, SLC60A1, FSTL5, SERPINE2, TOP6BL, DMTN, MAP3K12, TRMT9B, VAT1L, NAPB, GOLGA7B,
GALNT9, AMER3, AP3B2, UNC13A, MAPRE3, NEUROD1, TMEM145, PITPNM3, GPR158, SLX4, MAPK8IP2, AJM1, KIF3C, DAB2IP, TCEAL6, PGAM2, DPP6, RTL5, OGDHL, ABLIM1, SEZ6, FASN, SMPD3, DISP2, TAGLN3,
KCNC3, AC138969.4, CRTAM, SREBF2, KCNJ12, TCEAL5, PDZD4, C20orf204, PAXIP1, SCN3B, SVOP, MPP3, CH17-472G23.4, CHN2, CEP170B, CADPS2, ECHDC2, FAM153B, KIAA0513, CASKIN1, UBE2QL1, ELK1, GPRIN1, MDGA1, PARD6A,
CHDH, NOVA1, KCNH2, PRRT2, SYN2, C14orf132, CA10, RAB15, ARHGAP44, TMEM229B, ADD2, TSPAN5, TMEM120B, DIRAS1, LRRC20, SLC6A7, MAPKBP1, CARMIL3, FAM171A2, VSNL1, LRWD1, ANKRD39, HMGA1, CNTN6, FGF17,
SFI1, ATP6V1G2, KIAA1549L, NEURL1, NSG2, PISD, P2RX4, SYT2, RP11-309L24.4, PAK6, CCNJL, PLEKHA6, KLC2, NPTX1, SEZ6L, TFAP2E, PPFIA4, FAM241B, SYT4, ANO8, WSCD1, MICAL2, DHRS13, IQSEC3, ALS2,
PRNP, SPTBN4, RASGRF1, GRAMD1B, DIRAS2, PTCH1, SV2B, ZIC4, PTK2B, PEG10, SHF, CHD5, CALN1, ALAS1, POLB, CELSR3, ANK1, GRIK2, SAMD14, PGAP4, SHISA8, IL17RB, TMEM266, ARVCF, L1CAM,
UNKL, TUBB2A, SLC12A5, TMCC2, JAKMIP2, ZDHHC11B, KCNK1, PRAG1, RELN, MTCL1, RALYL, MRAS, MAPK8IP3, PTCHD1, STRC, BEGAIN, ULK3, FBXO41, PACSIN1, EPB41L4B, NYAP1, ZBTB18, RAP1GAP2, ARHGEF10L, BEX2,
CACNA2D2, SAMD10, MEIS1, EPB41, EN2, KLHL3, FZD7, RAB37, PANX2, JMJD7-PLA2G4B, H1-0, FAM131C, SALL2, EME2, CBFA2T3, GFPT2, ABAT, MTND2P28, AMPH, USP2, CCSAP, MAP3K9, YPEL4, WASF3, IL16,
CDH22, NXPH3, SCN2A, RAB3IP, GABBR2, WSCD2, INPP5J, STXBP5L, DNAJC12, AQP4, GALNT17, CDK5R1, TRIM46, FNDC5, ATP8A2, PSD3, MT1X, CDC42BPG, ABHD14A, ST8SIA3, RP5-1187M17.10, SRGAP2, SMIM10L2B, ASPHD2, CSDC2

Down-regulated or lower (250):
A2M ACTA2 ACTN4 ACVRL1 ADAMTS1 ADAMTS10 ADAMTS7 ADCY4 ADGRF5 ADM AFAP1L1 AGRN AKAP13 ANGPTL4 ANXA1 ANXA2 APLN ARAP3 ARHGDIB ARRDC2 BCAM BDH2 BGN BTNL9 C1QTNF5
C2CD2 CAV1 CAVIN1 CCND1 CD34 CD93 CDCA7L CDH5 CDKN1A CFH CHST15 CITED2 CLEC14A CLEC3B CLIC1 CMTM3 COL18A1 COL1A1 COL1A2 COL4A1 COL4A2 COL5A1 COL6A2 COXFA4L2 CSPG4
CX3CL1 CXCR4 DAB2 DCN DDR1 DIPK2B DISP1 DLC1 DLL4 DOCK6 DYSF ECE1 EFNA1 EGFL7 EGLN3 EHD2 ENG ENOSF1 EPAS1 EPHA2 ESAM ETS2 FBN1 FCGRT FGD5
FKBP10 FKBP1A FKBP9 FLNB FLRT2 FLT1 FLT4 FN1 FOLH1 FRZB FSTL1 FZD4 GAS6 GNG11 GPER1 GSN GSTK1 HDAC1 HDAC7 HEG1 HILPDA HMG20B HSPG2 HYAL2 ID1
ID3 IER3 IGF2 IGFBP2 IGFBP3 IGFBP4 IGFBP7 IGHG1 IL4R INF2 INHA IQGAP1 ITGA1 ITGA5 ITGB1 ITIH5 JAG1 JCAD KANK2 KDR KIRREL1 KLF2 KLF6 KSR1 LAMA4
LAMB2 LBH LMO2 LOXL3 LRRC32 MCL1 MEGF6 MGP MMP14 MMP17 MMRN2 MSN MTMR9LP MYH9 MYL12A MYL9 MYO15B NECTIN2 NEURL1B NOL3 NOSTRIN NOTCH3 NOTCH4 NQO1 NR2F2
NRP2 OAF OLFML2A PABPC1L PALM2AKAP2 PARM1 PCDH12 PCDH17 PCSK6 PDGFB PDGFRB PDIA4 PDLIM1 PDLIM7 PECAM1 PGF PLEKHG2 PLIN2 PLPP1 PLS3 PLVAP PLXDC1 PLXND1 PMEPA1 PODXL
PPFIBP1 PPP1R18 PRKD2 PROS1 PRSS23 PRX PXDN PYGL RAMP2 RAMP3 RASA3 RASGRF2 RBMS2 RGS3 RGS5 ROBO4 RPH3AL RRBP1 RXRA SAT1 SCARB1 SCARF1 SEMA3F SERPINH1 SH2B3
SH3TC1 SHC1 SIPA1 SLC2A1 SLC6A5 SLCO2A1 SPARC SPNS2 SPRY4 STAB1 STAT6 STING1 STOM SULF2 SYDE1 TAGLN TAGLN2 TAX1BP3 TBX2 TCERG1L TCIM TGFB1 TGFBI TGFBR2 TGM2
TIE1 TIMP3 TINAGL1 TM4SF1 TMEM204 TMEM44 TNNT3 TNS1 TNS2 TP53I3 TRIOBP TRIP10 TSPAN14 UACA VASP VEGFA VIM VMP1 VSTM4 VWA1 VWF WWP2 ZFP36 ZFP36L1 ZNF395

Study: GSE148216
